# LJP009 PC3 24H-CGP-60474-3.33

Organism: Homo sapiens
Source: Enrichr library LINCS L1000 Chem Pert
Set type: genes differentially expressed after treatment with a drug or compound
Resource: https://clue.io/

Up-regulated or higher (217):
RTN3, SLC6A8, TMBIM6, SCD5, MEIS1, NDUFA1, AGT, SNHG32, CCL4, LAMP3, CYP4B1, GDE1, DDOST, LAMC1, TCF4, ADIPOR1, FMO2, ENPEP, NR4A2, BBLN, ATP1B3, SEL1L3, CCN1, FGFR3, EIF5A,
RPL31, TPGS2, STC1, IFI44L, RBP1, QDPR, RGS1, RGS5, MINDY1, TGFB1, ASPN, ZNF331, NMU, GPM6A, IL13RA2, CXCL2, NDFIP1, NUCB1, MXRA7, ITGB5, NPC2, ATP2C1, SFRP4, IGFBP3, DYNLT3,
DNPH1, ATP6V0B, SERPINF1, TIMP3, PLD3, SCARB2, AKR7A2, CD302, NGRN, RUBCNL, R3HDM4, IFITM3, CLGN, TYROBP, APOB, COL11A1, AMFR, JUND, TWIST1, CLU, NOTCH3, EIF4G3, METRN, SDC2, NDUFB2,
APLP2, PGGHG, LRRC17, GPX3, AP3S1, REG1A, TNFSF10, TMEM14B, VARS1, C1orf54, IFI30, TBX2, FCER1G, TUSC3, UQCRQ, IFITM2, AP2M1, PCOLCE, DDX3Y, VEGFD, CTSD, TSPAN7, AP2S1, EGR1, SMYD3,
ADD3, CTSC, CDH6, GPNMB, NLRP2, PTN, TTC3, MDFIC, MAGT1, SH3BGRL3, GUK1, LTBP1, LAPTM4B, HLA-DPB1, PRSS21, ADH1B, BAG1, HLA-DMA, CTBP1, SLIT2, P4HA1, CTTN, LGALS3BP, FBLN1, PRAME,
PECR, DCTD, PROS1, DUSP1, MAOA, SSR4, GM2A, PPIB, GAS6, HSDL2, ITGB7, ANPEP, ENO2, PSENEN, EVL, HEXB, IFITM1, GLUD1, ATP5F1D, IGFBP2, CFD, CCN2, CLEC7A, ACP5, TMSB15A,
DCXR, EPHX1, ANOS1, KDELR1, GUSBP3, TSPO, SCGB1A1, PCBP2, CKLF, NR4A1, NME4, SORBS3, CRTAP, ENOSF1, PDK4, POMGNT1, PFKM, MCUR1, DHCR24, AHCY, CYBRD1, TXNL4A, GNAI2, IFI27, SERPINE1,
ME1, PPT1, PTGS1, CD47, SPCS1, CYCS, COLEC12, NUPR1, TGFBI, LAMP1, GLIPR1, EGFL6, TMT1A, ALDH5A1, RTN1, SELENOP, TMEM47, PSPH, CTSB, SSR3, RHOV, GFUS, MAN2B1, CD4, SLC25A5,
GAA, IFI44, LEPR, FMO3, XAF1, DST, RPS4Y1, AOX1, MXI1, STT3A, FOLR1, RCN2, AQP1, LOX, PIGT, NR2F1, UBE2M

Down-regulated or lower (148):
- CCNA2 (cyclin A2)
- CDC50B (cell division cycle 50 P4-ATPase accessory subunit B)
- MKNK2 (MAPK interacting serine/threonine kinase 2)
- BLCAP (BLCAP apoptosis inducing factor)
- APOBEC3B (apolipoprotein B mRNA editing enzyme catalytic subunit 3B)
- RREB1 (ras responsive element binding protein 1)
- F2RL1 (F2R like trypsin receptor 1)
- RAE1 (ribonucleic acid export 1)
- TACC2 (transforming acidic coiled-coil containing protein 2)
- CANT1 (calcium activated nucleotidase 1)
- ADM (adrenomedullin)
- RFTN1 (raftlin, lipid raft linker 1)
- UPP1 (uridine phosphorylase 1)
- MLPH (melanophilin)
- SLCO4A1 (solute carrier organic anion transporter family member 4A1)
- ELF5 (E74 like ETS transcription factor 5)
- CCNG2 (cyclin G2)
- DTX4 (deltex E3 ubiquitin ligase 4)
- NES (nestin)
- NUP62 (nucleoporin 62)
- TYMS (thymidylate synthetase)
- KIFBP (kinesin family binding protein)
- PCLAF (PCNA clamp associated factor)
- RRP1B (ribosomal RNA processing 1B)
- HOXA10 (homeobox A10)
- COL15A1 (collagen type XV alpha 1 chain)
- TUBB3 (tubulin beta 3 class III)
- ACBD3 (acyl-CoA binding domain containing 3)
- NMI (N-myc and STAT interactor)
- ATP1B1 (ATPase Na+/K+ transporting subunit beta 1)
- CDC42EP3 (CDC42 effector protein 3)
- KRT6B (keratin 6B)
- PNP (purine nucleoside phosphorylase)
- PUF60 (poly(U) binding splicing factor 60)
- IVNS1ABP (influenza virus NS1A binding protein)
- KIF14 (kinesin family member 14)
- SLN (sarcolipin)
- PAX5 (paired box 5)
- GABRP (gamma-aminobutyric acid type A receptor subunit pi)
- DUSP6 (dual specificity phosphatase 6)
- NOP56 (NOP56 ribonucleoprotein)
- BAG3 (BAG cochaperone 3)
- TUBB2A (tubulin beta 2A class IIa)
- CEACAM5 (CEA cell adhesion molecule 5)
- S100P (S100 calcium binding protein P)
- TENT4A (terminal nucleotidyltransferase 4A)
- KLF4 (KLF transcription factor 4)
- TMEM97 (transmembrane protein 97)
- POU2AF1 (POU class 2 homeobox associating factor 1)
- DNAJB1 (DnaJ heat shock protein family (Hsp40) member B1)
- SERPINB5 (serpin family B member 5)
- DUSP4 (dual specificity phosphatase 4)
- ENC1 (ectodermal-neural cortex 1)
- MUC5B (mucin 5B, oligomeric mucus/gel-forming)
- NSFL1C (NSFL1 cofactor)
- MALL (mal, T cell differentiation protein like)
- IGL (immunoglobulin lambda locus)
- IGLJ3 (immunoglobulin lambda joining 3)
- FEN1 (flap structure-specific endonuclease 1)
- SUV39H1 (SUV39H1 histone lysine methyltransferase)
- S100A7 (S100 calcium binding protein A7)
- TTN (titin)
- HSPA8 (heat shock protein family A (Hsp70) member 8)
- DNTTIP2 (deoxynucleotidyltransferase terminal interacting protein 2)
- CHORDC1 (cysteine and histidine rich domain containing 1)
- RIN2 (Ras and Rab interactor 2)
- PCNA (proliferating cell nuclear antigen)
- SPRY2 (sprouty RTK signaling antagonist 2)
- CALML5 (calmodulin like 5)
- CDK1 (cyclin dependent kinase 1)
- CDC20 (cell division cycle 20)
- RRM2 (ribonucleotide reductase regulatory subunit M2)
- LTF (lactotransferrin)
- TLE1 (TLE family member 1, transcriptional corepressor)
- MRPS30 (mitochondrial ribosomal protein S30)
- SPRR1A (small proline rich protein 1A)
- POLE2 (DNA polymerase epsilon 2, accessory subunit)
- SOX9 (SRY-box transcription factor 9)
- RFC3 (replication factor C subunit 3)
- XIST (X inactive specific transcript)
- ISG20 (interferon stimulated exonuclease gene 20)
- RBM38 (RNA binding motif protein 38)
- IER5 (immediate early response 5)
- CRK (CRK proto-oncogene, adaptor protein)
- TFF3 (trefoil factor 3)
- RBM15 (RNA binding motif protein 15)
- SAP18 (Sin3A associated protein 18)
- UBE2C (ubiquitin conjugating enzyme E2 C)
- ZMYM2 (zinc finger MYM-type containing 2)
- NOL11 (nucleolar protein 11)
- HSPA6 (heat shock protein family A (Hsp70) member 6)
- BTG1 (BTG anti-proliferation factor 1)
- ARMCX2 (armadillo repeat containing X-linked 2)
- IGHM (immunoglobulin heavy constant mu)
- MSH6 (mutS homolog 6)
- SRSF1 (serine and arginine rich splicing factor 1)
- CEACAM1 (CEA cell adhesion molecule 1)
- ABCF3 (ATP binding cassette subfamily F member 3)
- KRT23 (keratin 23)
- PLK1 (polo like kinase 1)
- HSPH1 (heat shock protein family H (Hsp110) member 1)
- TM4SF1 (transmembrane 4 L six family member 1)
- GLRX (glutaredoxin)
- TFAP2C (transcription factor AP-2 gamma)
- GNE (glucosamine (UDP-N-acetyl)-2-epimerase/N-acetylmannosamine kinase)
- CASP7 (caspase 7)
- FOSL1 (FOS like 1, AP-1 transcription factor subunit)
- ECD (ecdysoneless cell cycle regulator)
- AKAP1 (A-kinase anchoring protein 1)
- MYBPC1 (myosin binding protein C1)
- CRNKL1 (crooked neck pre-mRNA splicing factor 1)
- TXLNA (taxilin alpha)
- ZHX2 (zinc fingers and homeoboxes 2)
- ACTA1 (actin alpha 1, skeletal muscle)
- SGK1 (serum/glucocorticoid regulated kinase 1)
- SWAP70 (switching B cell complex subunit SWAP70)
- RNMT (RNA guanine-7 methyltransferase)
- NRIP1 (nuclear receptor interacting protein 1)
- S100A9 (S100 calcium binding protein A9)
- SYNCRIP (synaptotagmin binding cytoplasmic RNA interacting protein)
- MED17 (mediator complex subunit 17)
- AOC1 (amine oxidase copper containing 1)
- NGDN (neuroguidin)
- CCNB2 (cyclin B2)
- AUTS2 (activator of transcription and developmental regulator AUTS2)
- CDC25A (cell division cycle 25A)
- GSPT2 (G1 to S phase transition 2)
- H2AX (H2A.X variant histone)
- TBC1D4 (TBC1 domain family member 4)
- SCGB1D2 (secretoglobin family 1D member 2)
- USP22 (ubiquitin specific peptidase 22)
- CELF2 (CUGBP Elav-like family member 2)
- ITPKB (inositol-trisphosphate 3-kinase B)
- SNRPB2 (small nuclear ribonucleoprotein polypeptide B2)
- RNPS1 (RNA binding protein with serine rich domain 1)
- NAV2 (neuron navigator 2)
- PLPP3 (phospholipid phosphatase 3)
- RGS2 (regulator of G protein signaling 2)
- TIMM9 (translocase of inner mitochondrial membrane 9)
- JCHAIN (joining chain of multimeric IgA and IgM)
- SLC5A3 (solute carrier family 5 member 3)
- S100A12 (S100 calcium binding protein A12)
- ZBTB16 (zinc finger and BTB domain containing 16)
- PSMD11 (proteasome 26S subunit, non-ATPase 11)
- TNFRSF11B (TNF receptor superfamily member 11b)
- KLK6 (kallikrein related peptidase 6)
- CDC25B (cell division cycle 25B)
- MKI67 (marker of proliferation Ki-67)
